Organism: Homo sapiens
Source: Enrichr library LINCS L1000 Chem Pert Consensus Sigs
Set type: genes differentially expressed after treatment with a drug or compound
Resource: https://maayanlab.cloud/sigcom-lincs/#/Download

Up-regulated or higher (241):
ABCC10, ACTC1, ACTN1, ACTN4, AHCTF1, AKT1, ALCAM, AMZ2, ANKRD27, AP3D1, AREG, ARL4A, AURKA, AXL, BAG2, BIK, BIRC5, BUB1, BUD23, CAV1, CAV2, CAVIN1, CCDC47, CCDC86, CCN1,
CCNB1, CCNB2, CCR2, CCT6A, CD70, CDA, CDC123, CDC20, CDCA8, CDCP1, CDH1, CDR2L, CHERP, CHST2, CLASRP, CLSTN1, CNN3, COCH, COL4A2, COL4A5, COL4A6, COTL1, CSGALNACT1, CTSZ, CUL1,
CUX2, CXCL3, DDX10, DDX39A, DEPDC1, DIRAS3, DLC1, DLK1, DNAJC2, DNTTIP2, DPH2, DUS1L, ECPAS, EIF3B, EIF5B, EMC8, EMP3, EPB41L4B, ESF1, FAM216A, FASTKD1, FASTKD4, FGF13, FKBP11, FOSL1,
FXYD5, FZD5, GAL, GALNT2, GAR1, GATAD2A, GLIPR1, GMPR, GPR171, GZMB, HACD1, HGS, HMG20B, HNRNPA2B1, HSP90AB1, ID1, IL7R, INPP4B, ITGA3, ITGA6, JADE2, JCHAIN, JMJD6, KIF14, KIF20A,
KIF5B, KPNA2, KPNB1, LARS2, LEF1, LEFTY1, LMO3, LMO4, LRRC59, LRRC8D, LSM7, MAGEA3, MAGEA6, MAP3K5, MAP4K4, MDN1, MED1, MFSD12, MICAL2, MLPH, MT1E, MT1F, MT1G, MT1H, MT1HL1,
MT1M, MT1X, MT2A, MTF2, MTIF2, MYBL1, NAA15, NACC2, NELL2, NOP16, NOP2, NPM3, NSMF, NT5E, NTS, ODC1, OLFM4, ORC2, OSBPL3, PCDH9, PDCD5, PDE4A, PDGFC, PDIA5, PEBP1,
PFDN2, PFKP, PHLDA1, PIEZO1, PITRM1, PLK1, PODXL, POLG2, POLR3E, POLR3G, PON2, PPP3CA, PRKCA, PRMT1, PSAT1, PSMC5, PSMD12, PSME4, PTBP2, PUS7, PWP2, RARRES1, RBM34, RELB, RGS10,
RIOX2, RNF6, RPIA, RPP38, RRP1B, RRS1, RTCA, RUNX3, S100A10, SACM1L, SAFB2, SATB2, SCRIB, SEC62, SEMA3C, SENP6, SFPQ, SFRP1, SH2B3, SLC30A1, SLC35F2, SLC39A6, SLC39A8, SLC7A5, SLCO1B3,
SLTM, SMARCA4, SMTN, SOX9, SPDL1, SRSF4, SSX1, ST6GAL1, STEAP3, STK26, TACC3, TAL1, TAP2, TATDN2, TCL1A, TCP1, TENT5A, TFF1, TGFB1, TGFBI, TIMM13, TIMP1, TMEM158, TPD52, TPM1,
TPM4, TPSAB1, TPSB2, TRAPPC3, TRIM14, TSPAN4, U2AF1, UBE2S, UBP1, UPF3A, USP7, UTP14A, YKT6, ZDHHC11, ZWILCH, ZYX

Down-regulated or lower (245):
LGALS3, BNIP3L, MCM5, GATM, IDI1, ACKR3, MUC5AC, RP2, TRAPPC4, ATF3, SSPN, MXI1, MDK, TYMS, RECQL, TMEM45A, HLA-B, EAPP, CDKN2C, TOPBP1, PGK1, ZSCAN18, MAGEH1, DCN, NREP,
CRIP1, CALML3, LRRC17, RAD51AP1, TSPAN8, LAMP5, IDH1, TNFSF10, TCEAL9, PFDN5, RRM2, NUSAP1, CCNF, MSMO1, TAF7, SLC25A6, CCNE2, HBP1, VAT1, ZDHHC13, EFNB3, HBB, PEX11B, MCM6, GOLT1B,
GINS2, MGST3, KCNJ2, BEX4, CREB5, COXFA4L2, GSTT1, KRT13, DHFR, IL1R1, HOXA5, ING4, VPS72, ASPN, WEE1, MORC4, CD200, DTL, FMO2, TM7SF2, AKR1B10, ENO2, FAR2, ERGIC3, ANG,
KCNJ15, MSH6, S100A14, HELLS, SPON2, WWTR1, CD99, AKR1C2, LUM, NISCH, STMN2, TMEM106C, UBE2C, ID4, FBXO3, TCEAL1, HILPDA, KLF2, IMPA2, LMBRD1, PHGDH, SCGB1A1, UNG, GPR137B, FEN1,
DDT, HPGD, HSPA6, DOK5, MAB21L1, MAT2B, TXNDC9, RAD1, PPP1R3C, UCP2, TOP2A, ALDH3A1, MTHFD2, DPYSL2, TMEM14A, ADGRG6, RASGRP1, UBE2A, EGFL6, SLC37A4, RRM1, PLCXD1, TSPAN31, ACTA2, IGFBP5,
DUSP2, VCAM1, PCNA, CDK2, MOAP1, DDX3Y, SELENOP, POLE2, RETREG1, PECR, PYROXD1, HMOX1, CRYL1, DCAF16, DDIT3, RPS25, TMEM38B, RBBP4, NOP53, SLC17A3, FABP7, EEF1D, CAMK2N1, CDCA4, CSTA,
MAGED1, P4HA2, ALDH1A1, MCM2, BBOX1, KCNE4, IDH2, CTSK, FOXJ3, EIF3L, BPIFA1, TMED10, MBP, ACTR10, MSRB1, GPC3, LYZ, RHOBTB1, TRIB1, TACSTD2, MGP, SPARC, OSER1, RPS4Y1, MPZL2,
LACTB2, ATP6V1D, ATAD2, ZWINT, CDK1, AHCY, YPEL5, GTPBP8, TSPAN6, DEPP1, FIS1, COL3A1, HLA-F, EMX2, KDELR3, CYB5A, CYP4F3, SULF1, MME, THBS2, LAMP2, AKR7A2, AKR1A1, AKR1C3, SLC1A1,
GSTA4, UXT, MTMR11, SMPDL3A, SLC47A1, DUSP11, ATP1B1, COL6A1, SLC25A1, UBQLN2, DNAJB9, OAT, ALDH3A2, CHEK2, DACT1, PCLAF, MAFB, GPNMB, TMSB15A, TBC1D15, KDM5D, STAT1, KRT19, GINS1, MAPK1,
INSIG1, IFI6, HADH, RANBP1, RGS4, AKR7A3, SC5D, AKR1C1, FGG, FOXG1, ATP6V1E1, IFT52, CGRRF1, EIF1AY, TOMM70, HSPA1A, CDC45, CYP4B1, IRF9, WFDC2

Set: NMS-1286937
